Organism: Homo sapiens
Source: Enrichr library LINCS L1000 Chem Pert
Set type: genes differentially expressed after treatment with a drug or compound
Resource: https://clue.io/

Up-regulated or higher (22):
- AGRN (agrin)
- ARHGAP25 (Rho GTPase activating protein 25)
- ATXN10 (ataxin 10)
- B9D2 (B9 domain containing 2)
- BNC2 (basonuclin zinc finger protein 2)
- CCR9 (C-C motif chemokine receptor 9)
- CIB2 (calcium and integrin binding family member 2)
- DDX49 (DEAD-box helicase 49)
- DICER1 (dicer 1, ribonuclease III)
- EDA (ectodysplasin A)
- EPOR (erythropoietin receptor)
- G6PC2 (glucose-6-phosphatase catalytic subunit 2)
- HMBS (hydroxymethylbilane synthase)
- HNRNPA3 (heterogeneous nuclear ribonucleoprotein A3)
- HSP90B1 (heat shock protein 90 beta family member 1)
- JUN (Jun proto-oncogene, AP-1 transcription factor subunit)
- NOX4 (NADPH oxidase 4)
- PTK2B (protein tyrosine kinase 2 beta)
- PTPN22 (protein tyrosine phosphatase non-receptor type 22)
- RAD50 (RAD50 double strand break repair protein)
- TMEM258 (transmembrane protein 258)
- WDR26 (WD repeat domain 26)

Down-regulated or lower (17):
BZW1, IGF2R, C2, ASB4, ZNF821, RBKS, COL4A1, PIN1, NOTCH1, ALDOA, UGDH, CCHCR1, ALDH9A1, LOC100508797, COL4A3, ANGPT2, WASHC3

Set: CPC007 MCF7 6H-k784-3187-10.0
